Organism: Homo sapiens
Source: Enrichr library HDSigDB Human 2021
Set type: gene signatures collected for Huntington's disease research
Resource: https://www.hdinhd.org/

Genes (50):
ABCC10 ALPK1 ARHGEF1 ATP8B1 CACFD1 CCDC9 CDK7 CLASRP CXXC1 CYP1A2 DCHS1 DNAH3 EIF4H ENGASE FAM162A FAM53B FBXW12 GGA1 GLO1 GTSE1 JARID2 JMJD7-PLA2G4B KATNIP LRCH4 MAP1LC3B
MAP1LC3B2 MAP3K11 MFSD11 MINDY1 MOCS2 OPHN1 ORAI2 OSBPL7 PDE4C PEX19 PGF PHF1 PLA2G4B PODNL1 PRR11 PSMD10 RPL38 SCAMP2 SH2B2 TCF7 TCTN2 XRCC2 ZMYND8 ZNF362 ZNF444

Gene set: Alzheimer Disease Related Gene Module From Human Brain PMID20616000
Study: PMID:20616000
